Silenced gene: MTX2
Species: Homo sapiens
Database: CM4AI KOLF21J CRISPRi Gene Perturbation Atlas, Harmonizome

Up-regulated genes (24):
PAPOLB PPFIBP1 LIPT1 MDH1 CDC20B IDUA FHIP1B FNDC5 CCER2 SRPX GAB3 SGSH ZNF165 PJVK MAST3 SGCG SPINK8 ATP6V1G1 CALHM6 MACO1 ADAP2 AMIGO2 TENT4B KCNS1
